ZFX KO MOUSE GSE36921 CREEDSID GENE 1491 DOWN
Mus musculus (genes given as human orthologs), ChEA3 benchmark signatures

Content: genes that go down after a single transcription factor is knocked out, knocked down or overexpressed (GEO study)

Genes (217):
ADGRL4, AKIP1, AKT1, ALAS1, ANKRD52, ANLN, ARHGAP45, ARHGDIB, AUP1, B4GALT6, BAZ2B, BHLHE40, BNIP3L, BUB1, CCNB2, CCR2, CCT6A, CD69, CD81, CDC27, CDK1, CENPV, CEP350, CERS2, CITED2,
CKS1B, CLCC1, CLEC12A, CLN6, CLTB, COX20, CSTB, CUL1, CYBA, DCTN6, DHFR, DTWD1, EMD, EMP3, ERBIN, ERGIC1, FBXO36, FCHO2, FDFT1, FGD4, GCA, GMFG, GPR84, GPX1, GPX4,
GRIA3, GSR, GYG1, H1-1, H1-2, H1-4, H1-5, H2AC15, H2AC21, H2AC25, H2AC7, H2AX, H2BC14, H2BC3, H2BC6, H2BC7, H2BC8, H2BC9, H3C10, H3C11, H3C4, H4C1, H4C12, H4C14, H4C16,
H4C2, H4C3, H4C6, HINT1, HMGB2, HMGN2, HP1BP3, HPGD, HSPA2, IGSF6, INSIG1, JUN, KDELR1, KPNA2, KXD1, LYL1, MAD2L1, MCEE, MED21, MIS18BP1, MKI67, MPP1, MRPL19, MRPL54, MS4A3,
MT-CO2, MTFR2, NABP2, NACA, NAE1, NDUFS8, NKG7, NPEPL1, NR1I4, NRG4, NT5C3B, NXF1, PAM16, PCBD1, PCBP1, PCBP2, PCNA, PDCD4, PFN1, PGLYRP1, PGP, PLCB2, POLD2, PPIA, PRDX2,
PTPMT1, PURA, RAC2, RGS18, RMRP, RNF126, RNF14, RNY3, RPL11, RPL13, RPL18A, RPL19, RPL26, RPL36, RPL39, RPL41, RPL8, RPL9, RPLP1, RPS18, RPS24, RPS27L, RPS28, RPS29, RPS6,
RPS8, RPS9, RPSA, RSBN1, RSRP1, S100A11, SCAND1, SCARNA17, SEM1, SGPP1, SH3BGRL3, SLC1A5, SLC25A39, SLC48A1, SMIM14, SNORA23, SNORA28, SNORA52, SNORA7A, SNORD118, SNORD14D, SNORD14E, SNORD32A, SNORD34, SNORD35A,
SNORD47, SNORD49A, SNORD49B, SNORD53, SNORD57, SNORD68, SNORD73B, SNORD82, SNRPD1, SOD1, SRGN, SRPK1, SSBP2, STK16, STK3, SVIP, SYCE2, TCEA1, TCIRG1, TERC, THBS1, TLE5, TMEM141, TMEM147, TMEM165,
TMEM97, TMX4, TNFRSF14, TRAPPC3, TSPAN32, TUG1, UBA52, UBE2A, UBE2I, UBE2J1, UBE2S, UQCR10, VAMP8, VDAC1, VEGFA, ZCRB1, ZDHHC13
